Organism: Homo sapiens
Source: Harmonizome dataset LINCS L1000 CMAP Signatures of Differentially Expressed Genes for Small Molecules
Set type: small molecule perturbation
Association: gene-small molecule associations by differential expression of gene following small molecule perturbation
Measurement: gene expression by L1000 assay

Increased expression (20):
- 1060P11.3
- CHPT1 (choline phosphotransferase 1)
- CYBA (cytochrome b-245 alpha chain)
- CYP51A1 (cytochrome P450 family 51 subfamily A member 1)
- GREB1 (growth regulating estrogen receptor binding 1)
- HMGCS1 (3-hydroxy-3-methylglutaryl-CoA synthase 1)
- HSPA1A (heat shock protein family A (Hsp70) member 1A)
- IDI1 (isopentenyl-diphosphate delta isomerase 1)
- INSIG1 (insulin induced gene 1)
- LAMP5 (lysosome associated membrane protein 5)
- LEF1 (lymphoid enhancer binding factor 1)
- LXN (latexin)
- NR2F2 (nuclear receptor subfamily 2 group F member 2)
- NSDHL (NAD(P) dependent 3-beta-hydroxysteroid dehydrogenase NSDHL)
- NUP98 (nucleoporin 98 and 96 precursor)
- PLXNC1 (plexin C1)
- RDH11 (retinol dehydrogenase 11)
- RPS6KA3 (ribosomal protein S6 kinase A3)
- SLC19A2 (solute carrier family 19 member 2)
- SMS (spermine synthase)

Decreased expression (16):
TMEM176A GJA1 GPNMB MTCL1 TMEM176B PTHLH SERPINB2 PLCB1 COXFA4L2 GPX2 S100A8 CP THY1 ZNF395 CD24 CPA3

Gene list: BRD-K76691125_-666_HT29_6.0_h_10.0_um
